# Nascent Rna-Seq Kasumi-1 Cells GSE80582 1

Organism: Homo sapiens
Source: Enrichr library RNAseq Automatic GEO Signatures Human
Set type: genes differentially expressed between conditions of a GEO RNA-seq study

Up-regulated or higher (250):
POMK, LUZP1, RP3-382I10.7, ZNF791, FIP1L1, RP11-123K3.4, RP11-288K12.1, ME1, ATF2, FTH1P3, RP11-43D4.2, AHCTF1, CFAP97, MTND5P2, GABRE, DUXAP8, GABPA, RMDN1, ZNF770, AL513523.2, TPM4, RBM5, ARMCX3, RP11-619A10.1, RP3-355L5.3,
PLAGL1, AIMP1, DUTP7, DHX57, EIF2S2P3, RP11-472I20.5, CTC-287O8.1, SENP3-EIF4A1, CIPC, FLI1, ZNF644, BCLAF1, NFX1, PRDM2, TNRC6A, TNRC6B, EHD2, RP11-30L15.4, AC008522.1, ARID5B, RP11-468E2.1, NOL4L, AL513523.1, ZBTB21, PHACTR2,
ZNF654, EEF1E1-BLOC1S5, ABHD5, NPM1P9, ZSCAN12, CEMIP2, AMOTL1, RIMKLBP2, GOLGA8H, HS6ST1, GFOD1, TGS1, TSNAX-DISC1, SS18, SELENOS, AC012362.3, BEND4, MARK2P9, ITGB1P1, CTB-78O21.1, ZNG1C, PPP1R16B, DHX29, IKZF2, RRN3P3,
CNOT2, DLC1, TRIM52, POLR1G, DDX17, MDM2, LCOR, CYP1B1, RBAK, C3orf38, PHLDB1, ACBD6, NTAN1P2, SETX, SPTBN1, SRGAP2C, RP11-977G19.10, RPS17P13, HERC2P3, SOCS4, CCNG1, RNF103-CHMP3, MICAL2, RP11-216L13.21, CTC-512J12.6,
IL4R, NEDD9, CACNB4, TMA16, FUBP3, CEP164, HMGN1P8, RAI14, THAP5, RPL21P65, RP4-730K3.3, SSBP2, COG3, RP11-474L11.5, STARD9, RCC2P4, RP11-1277A3.2, ZNF451, ETS2, RP11-107K17.2, DAPK1, RP1-179N16.3, NET1, AC004556.1, EXOC7,
ZNF660, RP11-1H8.1, PHB1P6, PPFIBP1, SPRYD4, CXCL8, RP11-39E3.5, KRT18P63, KBTBD11-OT1, RPL12P25, ASS1P2, PTGS2, RCAN1, MYOF, DCAF5, SERINC4, PTPN14, RP11-397P13.6, AC112229.1, RP11-212D19.4, AC068533.7, SCFD2, GOLGA8B, ZNF28, ADRA2A,
B9D1, PCNPP5, RAB38, BMP2KL, MPHOSPH9, KNOP1P2, PPP1R3B, TKT, SLC20A1, LTV1, DDX50, NDUFA9P1, SREK1, AC092798.2, NRP1, FAM217B, MAPK1IP1L, CPNE8, RP11-709A23.2, RP11-101O6.2, LRRC8B, RP11-848G14.5, CDC50A, ZNF160, PPP1R15B,
HYCC2, USF3, UTP14C, SH3PXD2A, RANBP2, AP000304.12, MTND1P11, MAST4, AC017078.1, SOCS2, STRIP2, SAMSN1, IGBP1P1, MARF1, RP11-201O14.1, ZNF813, TRIM16, NDUFAF7, RP11-1035H13.3, RP11-391L3.5, KIAA1671, SENP5, RP11-436M15.1, PSMD8P1, CYP2D7,
RPS2P44, TAS2R18P, AC069282.6, ELF1, GALNT4, HYI, PKN2, RPS16P5, RP11-109N23.6, ZNF268, SMARCA2, RBMS2P1, LRIF1, HMGB1P14, ANKRD12, SEMA6A, FOXN2, TRAF6, MRS2, ZNF224, ZNF518B, FAM117A, ZNF445, RPS3AP34, DNAJA1,
WAC, NEUROG2, CMPK1, ZNF682, SPTY2D1, FXR1, RP11-63K6.1, RP11-544M22.13, PHB1P2, RP11-325L12.5, PTAR1, NPM1P29, HMGB1P19, ZNF84, CGGBP1, STK38L, F3, SEC14L1P1, EIF3A, RP11-863K10.4, C1QTNF3-AMACR, CDC6, B3GNT2, ISOC1, MYO1E

Down-regulated or lower (250):
TSPAN8 TG PLXND1 TMEM247 SKOR2 TLR8 DPPA4 CLCA2 CA10 F12 PCDHB17P FMR1NB MORC1 BARHL2 PPP4R3C AC023908.1 CYP2J2 ADGRA1 H4C3 YJU2B CBARP MS4A12 ROR2 SLC17A1 B3GNT3
ZNRD2 ADM TGM7 PCLO OAS3 PAPPA2 HSBP1 DCAF8L1 H3C8 TLR4 RP11-113I24.1 DIO3 RPS26 DSG1 KRT6B NDUFAF3 MROH2B KCND2 PTGER2 XKRX TCHH RP1-28C20.1 MT-ND2 WDR74 ST8SIA2
ACOT12 ADGRG5 KRT14 MTCO1P12 H4C8 H2BC17 PKP1 PNP H2BC13 EIF1AXP1 CILP2 PTPRN2 SCN2A CCDC78 SLC45A4 OSM DACT2 PTPRN GPN3 POSTN RP11-798K23.3 NRCAM CD47 IFITM2 TMEM200C
H2BC26 CHST15 NMUR2 SLC28A1 KL GPR50 DOCK11P1 DMBT1 CLCA4 VWF ISLR SERPINB13 NCALD TMEM107 SYT9 ATP2B4 ASB15 C14orf119 ABRACL H2AC6 OR2H2 AC010970.2 IL22RA1 AADACL2 H2BC5
ZNF402P RP13-254B10.1 ARID3C SLC7A3 CEACAM20 ARHGAP42 LRIG3 TDRD6 SLAMF7 PLCG2 CDC20 DMAP1 TGM6 RIBC2 ARHGAP40 TLN2 SLC17A2 IFITM1 GLYATL1 CACNA1A PRSS42P ADGRG1 GPM6A HS3ST4 KRT16
SNAP91 USP17L11 CRYBG1 PNOC RP11-231C18.3 C1QC MIF OPN5 LBP TEX36 H2BC15 CLTRN DLGAP2 ZNF804A KLF14 ZNF705G H2BC4 COL6A3 KRT17 NKG7 GC TMEM130 MGAT4B BPIFB2 FRMPD4
B2M SLC31A2 AGXT2 COL4A2 RASGRP2 TMEM121B TPTE2 VAV1 LST1 DUSP2 ABCG4 OR5T2 FMNL1 CES1 ZEB2P1 PTCH2 KCNT2 OR1J2 EPPK1 ROPN1 DOLPP1 HEPACAM PLD1 SLC34A2 S100A9
IFIT1 UVRAG MTRNR2L11 TDRD5 PLK5 LRRC14 H4C11 HK3 GBP7 ZNG1F IFITM3 ATP5MC2 KIAA0319 RPL21P136 IFIT3 MALRD1 PERP OR4Q2 KRT12 FAT4 RP11-506B6.5 HMSD FOXN4 UMODL1 MT-CO2
PBXIP1 HOXD9 OR5K1 MAGEA11 FUZ H2BC7 CAMK2B KCTD8 TXNRD3 BMP5 HCN4 CILP SLITRK6 LRRC71 OR10H5 PDGFA MTND2P28 SYNGR1 KCNK1 OPTC C19orf48P TKTL2 OLFM3 RP11-217O12.1 GSTM4
MYH8 TMC6 CRIP3 TAS2R39 CRISP3 NR0B1 IGHV3-74 AC213203.1 C10orf90 RP11-583F24.3 SMIM43 PLAUR ABCD2 RP11-305L7.5 PTTG1 PDXP CTD-2114J12.1 CHRM1 DDX10P2 EVI2B KRT5 H2AC8 CHST1 H4C4 NTRK2

Study: GSE80582
